NGF
Homo sapiens, PTMsigDB

Category: sites that change under a treatment, curated by PhosphoSitePlus

Proteins with sites that go up (4):
- AKT1 (AKT serine/threonine kinase 1): S473 up; T308 up; PMID 14647472, 16498402, 16223362
- MAPK1 (mitogen-activated protein kinase 1): T185 up; Y187 up; PMID 16223362, 12444552, 14557270, 10617652, 20375017, 16498402 and 1 more
- MAPK3 (mitogen-activated protein kinase 3): T202 up; Y204 up; PMID 16223362, 12444552, 14557270, 10617652, 20375017, 16498402 and 1 more
- NTRK1 (neurotrophic receptor tyrosine kinase 1): Y680 up; Y681 up; PMID 9099755, 15601748
